Gene list: BRD-K16485616_mocetinostat_HCC515_24_h_3.33_um
Species: Homo sapiens
Database: Harmonizome dataset LINCS L1000 CMAP Signatures of Differentially Expressed Genes for Small Molecules
Set type: small molecule perturbation
Association: gene-small molecule associations by differential expression of gene following small molecule perturbation
Measurement: gene expression by L1000 assay

Increased expression (79):
- 1060P11.3
- ADAM9 (ADAM metallopeptidase domain 9)
- AKAP12 (A-kinase anchoring protein 12)
- ALCAM (activated leukocyte cell adhesion molecule)
- APLP2 (amyloid beta precursor like protein 2)
- ATF3 (activating transcription factor 3)
- CD9 (CD9 molecule)
- CDC42EP3 (CDC42 effector protein 3)
- CDKN1A (cyclin dependent kinase inhibitor 1A)
- CHIC2 (cysteine rich hydrophobic domain 2)
- CLIC4 (CLIC family member 4)
- CSTB (cystatin B)
- CTSL (cathepsin L)
- DIAPH2 (diaphanous related formin 2)
- DPYSL2 (dihydropyrimidinase like 2)
- DUSP10 (dual specificity phosphatase 10)
- DUSP6 (dual specificity phosphatase 6)
- DYNLT3 (dynein light chain Tctex-type 3)
- EGR1 (early growth response 1)
- ENC1 (ectodermal-neural cortex 1)
- ENO2 (enolase 2)
- FABP4 (fatty acid binding protein 4)
- FKBP1B (FKBP prolyl isomerase 1B)
- FZD7 (frizzled class receptor 7)
- GATA6 (GATA binding protein 6)
- GDF15 (growth differentiation factor 15)
- GPR137B (G protein-coupled receptor 137B)
- HOMER1 (homer scaffold protein 1)
- HPCAL1 (hippocalcin like 1)
- IER3 (immediate early response 3)
- IFI6 (interferon alpha inducible protein 6)
- ISG15 (ISG15 ubiquitin like modifier)
- JAG1 (jagged canonical Notch ligand 1)
- LAMP1 (lysosome associated membrane protein 1)
- LAMP2 (lysosome associated membrane protein 2)
- LAPTM4B (lysosomal protein transmembrane 4 beta)
- LBH (LBH regulator of Wnt signaling pathway)
- LGALS1 (galectin 1)
- LIPA (lipase A, lysosomal acid type)
- MAF (MAF bZIP transcription factor)
- MAGEA3 (MAGE family member A3)
- MAGEA6 (MAGE family member A6)
- ME2 (malic enzyme 2)
- MFAP3L (microfibril associated protein 3 like)
- MOAP1 (modulator of apoptosis 1)
- MXI1 (MAX interactor 1, dimerization protein)
- MXRA7 (matrix remodeling associated 7)
- NDRG1 (N-myc downstream regulated 1)
- OAT (ornithine aminotransferase)
- OSBPL3 (oxysterol binding protein like 3)
- PAPSS1 (3'-phosphoadenosine 5'-phosphosulfate synthase 1)
- PCSK1N (proprotein convertase subtilisin/kexin type 1 inhibitor)
- PDP1 (pyruvate dehydrogenase phosphatase catalytic subunit 1)
- PFKM (phosphofructokinase, muscle)
- PLAT (plasminogen activator, tissue type)
- PLAU (plasminogen activator, urokinase)
- PLIN2 (perilipin 2)
- PMP22 (peripheral myelin protein 22)
- PPARG (peroxisome proliferator activated receptor gamma)
- PRAF2 (PRA1 domain family member 2)
- PROM1 (prominin 1)
- RAB11FIP1 (RAB11 family interacting protein 1)
- RAMP1 (receptor activity modifying protein 1)
- RNASE1 (ribonuclease A family member 1, pancreatic)
- RPS6KA2 (ribosomal protein S6 kinase A2)
- SAT1 (spermidine/spermine N1-acetyltransferase 1)
- SERINC5 (serine incorporator 5)
- SLC2A3 (solute carrier family 2 member 3)
- SORD (sorbitol dehydrogenase)
- SSR3 (signal sequence receptor subunit 3)
- STC1 (stanniocalcin 1)
- STXBP1 (syntaxin binding protein 1)
- TIAM1 (TIAM Rac1 associated GEF 1)
- TIPARP (TCDD inducible poly(ADP-ribose) polymerase)
- TNNT1 (troponin T1, slow skeletal type)
- TRIB2 (tribbles pseudokinase 2)
- TSC22D1 (TSC22 domain family member 1)
- TXNRD1 (thioredoxin reductase 1)
- VAT1 (vesicle amine transport 1)

Decreased expression (60):
MCM2, MCM3, SUV39H1, MCM5, FEN1, CBX5, MT1F, ATP1B1, SNRPA1, GZMB, TCIM, FGFBP1, ZBTB20, USP1, PCNA, FOXM1, TFPI2, CDKN2C, POLE2, JADE2, H2AX, AKR1C2, ARHGDIB, ADI1, H4C3,
CCNA2, PLA2G2A, UGT2B28, TOP2A, PPP1R14B, CDC25A, MCM6, ROBO1, LYZ, PCLAF, LMNB1, GINS2, LTF, BARD1, ANP32B, TP53, SERPINA1, CLIC2, CLU, RRM1, TYMS, TF, DTL, HMGB2, DCLK1,
ALDH1A1, CFB, GOLT1B, AKR1C1, SRM, COBLL1, DNAJC9, PALMD, PRC1, SCGB2A2
